Organism: Homo sapiens
Source: Harmonizome dataset CMAP Signatures of Differentially Expressed Genes for Small Molecules
Set type: small molecule perturbation
Association: gene-small molecule associations by differential expression of gene following small molecule perturbation
Measurement: gene expression by microarray

Increased expression (99):
- AGO4 (argonaute RISC component 4)
- ALOX12P2 (arachidonate 12-lipoxygenase pseudogene 2)
- ARHGAP35 (Rho GTPase activating protein 35)
- ARMCX4 (armadillo repeat containing X-linked 4)
- ASTN2 (astrotactin 2)
- ATF6B (activating transcription factor 6 beta)
- ATP10B (ATPase phospholipid transporting 10B (putative))
- BAZ1B (bromodomain adjacent to zinc finger domain 1B)
- CACNA1I (calcium voltage-gated channel subunit alpha1 I)
- CCDC85C (coiled-coil domain containing 85C)
- CD3D (CD3 delta subunit of T-cell receptor complex)
- CDC14A (cell division cycle 14A)
- CEND1 (cell cycle exit and neuronal differentiation 1)
- CISH (cytokine inducible SH2 containing protein)
- COL3A1 (collagen type III alpha 1 chain)
- COQ7 (coenzyme Q7, hydroxylase)
- CPZ (carboxypeptidase Z)
- CREBZF (CREB/ATF bZIP transcription factor)
- CYP4F11 (cytochrome P450 family 4 subfamily F member 11)
- DDX51 (DEAD-box helicase 51)
- DHX34 (DExH-box helicase 34)
- DOCK10 (dedicator of cytokinesis 10)
- DOCK9 (dedicator of cytokinesis 9)
- ECM1 (extracellular matrix protein 1)
- EFNB1 (ephrin B1)
- FAM174B (family with sequence similarity 174 member B)
- FBN2 (fibrillin 2)
- FBXO21 (F-box protein 21)
- FGF6 (fibroblast growth factor 6)
- FGL2 (fibrinogen like 2)
- FKBP10 (FKBP prolyl isomerase 10)
- FLT3LG (fms related receptor tyrosine kinase 3 ligand)
- FRMD4A (FERM domain containing 4A)
- GAN (gigaxonin)
- GDF2 (growth differentiation factor 2)
- GPATCH4 (G-patch domain containing 4 (gene/pseudogene))
- GRB7 (growth factor receptor bound protein 7)
- GSK3A (glycogen synthase kinase 3 alpha)
- GULP1 (GULP PTB domain containing engulfment adaptor 1)
- HAP1 (huntingtin associated protein 1)
- HEATR6 (HEAT repeat containing 6)
- HIP1 (huntingtin interacting protein 1)
- IFT38 (intraflagellar transport 38)
- INO80D (INO80 complex subunit D)
- KITLG (KIT ligand)
- KLHL25 (kelch like family member 25)
- LAG3 (lymphocyte activating 3)
- LSS (lanosterol synthase)
- MAPK10 (mitogen-activated protein kinase 10)
- MATN3 (matrilin 3)
- MST1 (macrophage stimulating 1)
- MTHFR (methylenetetrahydrofolate reductase)
- MTNR1A (melatonin receptor 1A)
- MYO1B (myosin IB)
- MYOZ1 (myozenin 1)
- NAV3 (neuron navigator 3)
- PDE4C (phosphodiesterase 4C)
- PDE4DIP (phosphodiesterase 4D interacting protein)
- PER1 (period circadian regulator 1)
- PFKFB4 (6-phosphofructo-2-kinase/fructose-2,6-biphosphatase 4)
- PIK3R3 (phosphoinositide-3-kinase regulatory subunit 3)
- PLXNC1 (plexin C1)
- PODXL2 (podocalyxin like 2)
- PRF1 (perforin 1)
- PSMB9 (proteasome 20S subunit beta 9)
- PTGDR2 (prostaglandin D2 receptor 2)
- RAB26 (RAB26, member RAS oncogene family)
- RAB28 (RAB28, member RAS oncogene family)
- RAB3B (RAB3B, member RAS oncogene family)
- RASA3 (RAS p21 protein activator 3)
- RPL10 (ribosomal protein L10)
- RXRB (retinoid X receptor beta)
- SEMA7A (semaphorin 7A (JohnMiltonHagen blood group))
- SENP7 (SUMO specific peptidase 7)
- SIRPA (signal regulatory protein alpha)
- SLC9A7 (solute carrier family 9 member A7)
- SLCO1C1 (solute carrier organic anion transporter family member 1C1)
- SPATA1 (spermatogenesis associated 1)
- STX16 (syntaxin 16)
- SYDE1 (synapse defective Rho GTPase activating protein 1)
- TBC1D22A (TBC1 domain family member 22A)
- TBC1D2B (TBC1 domain family member 2B)
- TFAP2C (transcription factor AP-2 gamma)
- TGFBR2 (transforming growth factor beta receptor 2)
- THBS3 (thrombospondin 3)
- THY1 (Thy-1 cell surface antigen)
- TYMS (thymidylate synthetase)
- UBOX5 (U-box domain containing 5)
- UCP2 (uncoupling protein 2)
- UGT2B15 (UDP glucuronosyltransferase family 2 member B15)
- VCX2 (variable charge X-linked 2)
- WIPF1 (WAS/WASL interacting protein family member 1)
- WNT5B (Wnt family member 5B)
- YY1 (YY1 transcription factor)
- ZMIZ2 (zinc finger MIZ-type containing 2)
- ZNF224 (zinc finger protein 224)
- ZNF235 (zinc finger protein 235)
- ZNF3 (zinc finger protein 3)
- ZNF710 (zinc finger protein 710)

Decreased expression (95):
ABHD8, AFAP1, AK5, ALG12, ANKRD7, APOLD1, ASPSCR1, C14orf93, C22orf46P, CD70, CENPO, CHMP6, CHRDL1, CHRNB1, CMKLR2, CNN1, CNTNAP1, CPNE7, DDX6, DLK2, DPF3, DUSP8, EGF, ENTPD7, EPB41L5,
ERCC4, EXOSC1, FBXL7, FRS3, GAL3ST4, GUSBP3, H2AC17, H2AJ, H2BC15, H4C3, IL4R, KCNJ2, KIAA0894, KLF13, KRT34, LRP3, LYL1, MAP3K7CL, MATCAP2, MBL1P, MED31, METTL25B, MFSD12, MUC2, MXD3,
MYL9, NHEJ1, NOL6, PARD6A, PCDHGB5, PLEKHG6, POLH, PRPH, PRSS53, RGL2, RGS19, RIBC2, RPL23AP32, RSF1, SAYSD1, SELENOP, SEMA4D, SLC35F6, SLC3A1, SMAD7, SMPD2, SNPH, STAG3, STAG3L4, STARD3,
STRA6, SULT1B1, TAB1, TASL, TINAGL1, TNFRSF8, TNFSF9, TRMT9B, TSC22D4, TSKU, TSPOAP1, TUBA3C, USP27X, ZFHX3, ZFP30, ZFP36, ZNF141, ZNF276, ZNF33B, ZNF770

Gene list: diprophylline-5063
